GSE146865,GSE146866 4 V 3 SARACATINIB MOUSE
Mus musculus, Enrichr library RummaGEO DrugPerturbations 2025

Study: GSE146865, GSE146866
Set type: genes differentially expressed after treatment with a drug or compound
Resource: https://rummageo.com/

Up-regulated or higher (169):
Or4k5, Serinc3, Lipa, Zfp263, Osbpl9, Itsn1, Pcyox1, Nrcam, Mmp13, Man1a, Stat3, Gck, Osbpl8, Psd4, Rtn4, LTO1, Fgf7, Nos2, Cpxm1, Arhgap18, Dcn, Vstm2a, Rnf115, Rnf13, Il21r,
Il1rn, Stc1, B4galt6, Prkacb, Phf20, Clec4e, Mmp10, C5ar1, Jak1, Pcdha5, Bloc1s6, Rnf11, Svep1, FCGR1A, P2ry12, Bmp2, Il4ra, Aif1, Tgfbr3, Tnip3, Rigi, Il1b, Bmp4, Mmp9, Rnasel,
Cxcl13, Cd38, Col1a2, Rassf4, Ehd4, Mbnl1, Snx2, Ncoa7, Mcoln2, Ets2, Ccl2, Hmox2, Celf2, Rgcc, Dab2, Rtp4, Tmem45a, Tspan11, Col3a1, Pou6f1, Sod2, Itm2b, Mgp, Or6p1, Lcn2,
Pcsk1, Ghitm, Pld4, Ppp3ca, Pgap2, Fbxw11, Ptx3, Cebpd, Cp, Runx1t1, Stap1, Trpv2, Fhit, Cmpk2, Snap23, Ccr3, Eml6, Tab2, Ctsc, Cass4, Cfh, Csf1r, Fos, Cd302, Slit2,
Rgs7, Ifit2, Cd5l, Gpr65, Eid1, Cyth4, Rab3il1, Epsti1, Klf7, Tmem176a, H2ac25, Cep162, Hif1a, Ngly1, Slc16a2, Zfp36l1, Slc25a3, Tspyl1, Mcl1, Dennd1c, Wdfy1, Srgap2, Irak4, Tnni3, Cnnm2,
Twf1, Ubxn11, Agfg1, Cnpy3, Ncoa4, Mrc1, Igfbp4, Cpne3, Dcxr, Cd4, Cfp, Itpr1, Acp2, Sh3bgrl2, Lbh, Abi1, Tmem260, Tbx18, Ccdc152, Pou2f2, Lmcd1, Mknk1, Ap1b1, Haao, Dtx3l,
Tor3a, Sulf1, Rbpj, Cep85, Pde3b, Mark1, Lcp1, Rac2, Nqo2, Rnf150, Evi2a, Rassf2, Stk17b, Ap2m1, Tcf7l2, Ubr4, Pik3ap1, Marcks, Stx12

Down-regulated or lower (138):
- Abcc2 (ATP-binding cassette, sub-family C member 2)
- Acta2 (actin alpha 2, smooth muscle, aorta)
- Actn1 (actinin, alpha 1)
- Adra1b (adrenergic receptor, alpha 1b)
- Adra2c (adrenergic receptor, alpha 2c)
- Alkal2 (ALK and LTK ligand 2)
- Angptl2 (angiopoietin-like 2)
- Arhgap25 (Rho GTPase activating protein 25)
- Bhlhe40 (basic helix-loop-helix family, member e40)
- Bhlhe41 (basic helix-loop-helix family, member e41)
- Ccl5 (C-C motif chemokine ligand 5)
- Ccn4 (cellular communication network factor 4)
- Cd24a (CD24a antigen)
- Cd33 (CD33 molecule)
- Cd84 (CD84 antigen)
- Cdh6 (cadherin 6)
- Cgn (cingulin)
- Chd7 (chromodomain helicase DNA binding protein 7)
- Chst2 (carbohydrate sulfotransferase 2)
- Ckap4 (cytoskeleton-associated protein 4)
- Clec7a (C-type lectin domain family 7, member a)
- Col1a1 (collagen, type I, alpha 1)
- Creg1 (cellular repressor of E1A-stimulated genes 1)
- Csf1 (colony stimulating factor 1 (macrophage))
- Cspg4 (chondroitin sulfate proteoglycan 4)
- Csrp2 (cysteine and glycine-rich protein 2)
- Ctsl (cathepsin L)
- Ctss (cathepsin S)
- Cx3cr1 (C-X3-C motif chemokine receptor 1)
- Cxcl14 (C-X-C motif chemokine ligand 14)
- Cxxc5 (CXXC finger 5)
- Cyp1b1 (cytochrome P450, family 1, subfamily b, polypeptide 1)
- Cyp51 (cytochrome P450, family 51)
- Ddah1 (dimethylarginine dimethylaminohydrolase 1)
- Ddx5 (DEAD box helicase 5)
- Dlk1 (delta like non-canonical Notch ligand 1)
- Enc1 (ectodermal-neural cortex 1)
- F11r (F11 receptor)
- Fabp4 (fatty acid binding protein 4, adipocyte)
- Fabp7 (fatty acid binding protein 7, brain)
- Fdps (farnesyl diphosphate synthetase)
- Fgf13 (fibroblast growth factor 13)
- Fhl1 (four and a half LIM domains 1)
- Fhl2 (four and a half LIM domains 2)
- Flrt2 (fibronectin leucine rich transmembrane protein 2)
- Flt1 (FMS-like tyrosine kinase 1)
- Fmr1nb (Fmr1 neighbor)
- Fnip2 (folliculin interacting protein 2)
- Fscn1 (fascin actin-bundling protein 1)
- Galnt18 (polypeptide N-acetylgalactosaminyltransferase 18)
- Gar1 (GAR1 ribonucleoprotein)
- Gclm (glutamate-cysteine ligase, modifier subunit)
- Gfm2 (G elongation factor, mitochondrial 2)
- Gon7 (GON7 subunit of KEOPS complex)
- Gpnmb (glycoprotein (transmembrane) nmb)
- Gpr137b (G protein-coupled receptor 137B)
- Gpr157 (G protein-coupled receptor 157)
- Gprc5b (G protein-coupled receptor, family C, group 5, member B)
- Havcr2 (hepatitis A virus cellular receptor 2)
- Hbegf (heparin-binding EGF-like growth factor)
- Hes1 (hes family bHLH transcription factor 1)
- Hexb (hexosaminidase B)
- Hgsnat (heparan-alpha-glucosaminide N-acetyltransferase)
- Hk2 (hexokinase 2)
- Hmces (5-hydroxymethylcytosine (hmC) binding, ES cell specific)
- Hmgcr (3-hydroxy-3-methylglutaryl-Coenzyme A reductase)
- Hmgcs1 (3-hydroxy-3-methylglutaryl-Coenzyme A synthase 1)
- Cpd (carboxypeptidase D)
- Hsd17b7 (hydroxysteroid (17-beta) dehydrogenase 7)
- Id4 (inhibitor of DNA binding 4)
- Idi1 (isopentenyl-diphosphate delta isomerase)
- Igf2r (insulin-like growth factor 2 receptor)
- Il17ra (interleukin 17 receptor A)
- Iqck (IQ motif containing K)
- Itga6 (integrin alpha 6)
- Itgal (integrin alpha L)
- Itgax (integrin alpha X)
- KIAA1755
- Ldlr (low density lipoprotein receptor)
- Lrp1 (low density lipoprotein receptor-related protein 1)
- Lrp2 (low density lipoprotein receptor-related protein 2)
- Lrrc27 (leucine rich repeat containing 27)
- Mamdc2 (MAM domain containing 2)
- Map6 (microtubule-associated protein 6)
- Mgll (monoglyceride lipase)
- Minar1 (membrane integral NOTCH2 associated receptor 1)
- Mmp12 (matrix metallopeptidase 12)
- Msmo1 (methylsterol monoxygenase 1)
- Psap (prosaposin)
- Mtus1 (mitochondrial tumor suppressor 1)
- Myof (myoferlin)
- Nav2 (neuron navigator 2)
- Ncam1 (neural cell adhesion molecule 1)
- Ndc1 (NDC1 transmembrane nucleoporin)
- Neb (nebulin)
- Nfic (nuclear factor I/C)
- Nkx2-4 (NK2 homeobox 4)
- Nuak1 (NUAK family, SNF1-like kinase, 1)
- Olfml3 (olfactomedin-like 3)
- Paqr8 (progestin and adipoQ receptor family member VIII)
- Pcp4 (Purkinje cell protein 4)
- Pmepa1 (prostate transmembrane protein, androgen induced 1)
- Ppa1 (pyrophosphatase (inorganic) 1)
- Prr5l (proline rich 5 like)
- Psma1 (proteasome subunit alpha 1)
- Ptpre (protein tyrosine phosphatase receptor type E)
- Rnf128 (ring finger protein 128)
- S100b (S100 protein, beta polypeptide, neural)
- Sall3 (spalt like transcription factor 3)
- Serpine1 (serine (or cysteine) peptidase inhibitor, clade E, member 1)
- Serpine2 (serine (or cysteine) peptidase inhibitor, clade E, member 2)
- Serpinh1 (serine (or cysteine) peptidase inhibitor, clade H, member 1)
- Six3 (sine oculis-related homeobox 3)
- Skil (SKI-like proto-oncogene)
- Slitrk4 (SLIT and NTRK-like family, member 4)
- Smad6 (SMAD family member 6)
- Sox11 (SRY (sex determining region Y)-box 11)
- Spsb1 (splA/ryanodine receptor domain and SOCS box containing 1)
- Stard4 (StAR related lipid transfer domain containing 4)
- Stk33 (serine/threonine kinase 33)
- Syn3 (synapsin III)
- Syt5 (synaptotagmin V)
- Sytl4 (synaptotagmin-like 4)
- Tceal9 (transcription elongation factor A like 9)
- Tent5c (terminal nucleotidyltransferase 5C)
- Timp3 (tissue inhibitor of metalloproteinase 3)
- Tmem121 (transmembrane protein 121)
- Tmem154 (transmembrane protein 154)
- Tmem254 (transmembrane protein 254)
- Tmem47 (transmembrane protein 47)
- Tnfrsf8 (tumor necrosis factor receptor superfamily, member 8)
- Tpm1 (tropomyosin 1, alpha)
- Tpm2 (tropomyosin 2, beta)
- Trim6 (tripartite motif-containing 6)
- Tuba1a (tubulin, alpha 1A)
- Unc5b (unc-5 netrin receptor B)
- Vim (vimentin)
- Wnt5a (WNT family member 5A)
